Organism: Homo sapiens
Source: Enrichr library HDSigDB Human 2021
Set type: gene signatures collected for Huntington's disease research
Resource: https://www.hdinhd.org/

Genes (535):
SYN2 HPCAL1 KCNA6 HSBP1 SCUBE1 DST PKIB MAGI3 SCAMP1 BANP PRSS22 COPZ2 C1R SLIT1 TMEFF2 NAPA ATP6V0D2 GSTA1 CHRNA6 CCDC40 TAFA2 GRB14 CREB3L1 TTLL6 SFI1
CABCOCO1 CNRIP1 CPNE9 FAM24B TBC1D10B PPFIA4 CFAP144P1 CENPE SERPING1 B3GAT2 ANKRD61 ARHGAP25 DESI1 HCAR2 TSPAN9 ADAM32 DMXL2 DLAT ACTN2 AGRP KLHL2 ZYX HK2 CCR6 FERMT1
DRC7 IGHM MAGEA13P PXK PRSS35 PRKCD CAND2 CIDEA RGS8 GALNT14 SARNP PRSS16 CORO2A TIPE3 RNF112 ADAM11 TESMIN THEM5 EPHA3 COL6A3 AAK1 DNMT3L REEP5 FAM162B GOLM1
TP53I11 LGALS9C PCDHA3 CHRNA1 PGBD5 CPXM2 MAGEA9B YWHAH RGS7 CIB2 AUTS2 AKR1C2 MNDA RCN3 TMX2 IYD WFDC3 CTAGE4 ZDHHC21 TRIT1 MCM6 CRISPLD1 SEC16B MYCLP1 CEMIP
BPIFB6 POU6F2 KCNK4 ADCY10 SERPINF1 MAGEA3 FAIM SCNN1A CCDC127 NEK6 HSPA4 ALDOA RNPEP FXYD7 ZDHHC5 NCALD RSPO1 SMARCD2 FAM3D MSMO1 BNIP3 MYCL PTGS2 STMN2 USP22
CYB5R4 AK4 SULF2 CGAS SKIDA1 MAGEA11 RPP21 POP5 IL4 MYH14 SPOCK1 SLC25A22 PMAIP1 RAB15 LPAR6 CHMP1B2P DNAJC6 NPTX1 PLA2G2D DENND11 ROBO1 NPY2R SERPINB9 GSTA2 MAEA
FOXO1 MCUR1 PITHD1 RHO OGFRL1 OR5P3 GTPBP6 MAGEA8 E2F1 SHISA2 AKR1C3 LMOD3 PLK5 HIBCH ANXA6 UBLCP1 CUTC NECAB3 GPC1 SLC2A2 MTMR12 EPHB1 MTMR6 CHGB PRUNE2
SLC41A3 GNPDA1 TJP3 CRLS1 CLDN24 PSEN2 PSMB5 TANGO2 MRPS7 PDZD7 SIRPG CCIN CTAGE15 ACVR1C NRP1 GSTA5 PRTG KNDC1 PRIMA1 GBE1 VGLL1 EDN2 KCNQ5 CCBE1 LRRC57
NDUFS4 ORAI2 CNNM2 DHCR24 GJB2 TMEM9 MGAT5 KNTC1 CPEB1 TRMT13 SIRPB1 IL16 RGN LMO4 FDFT1 SYNPR GMIP ANKRD27 SH3GL3 RASL11A HOOK2 TGFB2 DOCK8 PFKFB3 POMT2
MFAP4 RHBG PRR13 SULT1C3 CRLF1 KCNA1 BTRC RDH10 GSTM2 CPNE4 DYNLT3 UBASH3B CTNNA2 SLC68A2P EPHA4 CTAGE1 EPHA7 AKR1C1 TCEANC2 ACSL4 FUT8 SNN LHFPL5 PRPS1 LY6E
UNC5C FLRT3 PCLO SECISBP2L PCSK2 ATP2B3 LMBR1L CPM ADAMTS8 ATP6V1D ISLR CACNG2 NINJ2 DGKE PRDM8 NECTIN3 CASP6 TSPAN17 CDH2 TRHDE IL34 ARID2 AK5 HES3 ZYG11A
TAGLN3 EN2 SMYD2 FHL1 CHRNG UBE2T SULT1C4 MYBPH MIA2 SPOCK3 CDH9 BIN3 PACSIN3 MCOLN3 ATP6V1B2 CD109 LGALS9B BOK UCHL1 PGS1 CATSPERZ GYG1 ACY3 CPNE5 PCDHA5
MRPS33 YIF1A NETO1 NWD2 MAP2K1 RNF182 UNC5CL CELF2 CTAGE9 IZUMO2 CITED2 SLC18A2 NETO2 AKR1C4 MARVELD2 TPST1 MACROD2 PLPP1 SQLE ATM ITGA7 PFKP CBS PYGL MAGEA6
PSMC5 TYMS KRT12 LHX9 PSMB11 PPIB EIF1B TPD52 TWIST2 SH3YL1 SH3TC2 ENO1 FKBP2 TRMT2A HAUS3 TOB2 DSP PLCXD2 MGAT4B OR52N2 MAGEA9 SLC51A TLE4 RASA3 SLC27A3
APOH KLHL4 CNFN NRN1 PURG EPHX1 ERC2 PPP2R3A OR2L13 FKRP SIM2 MEDAG MAPK11 USP48 VASN QPCT IRF1 AMPH CHMP1B PRR15 PSEN1 GSTA3 ATP6V0B ANKRD29 DENR
GSS PCBD1 HPDL ENC1 CADPS GLS ME1 SSUH2 RASSF7 DNAJB6 HOMER3 SYTL4 ZC3HAV1 NQO2 LHFPL2 REEP4 LRRC3B ZBTB46 UBB TUBA8 ARHGEF10 GAMT SPINK5 GDF10 SLIT2
AK4P3 KCNG1 CA4 ATF4 MGAT4C RPH3A MAGEA10 FAM24A POPDC3 PXDN COPRS RCAN1 TYRP1 SBNO1 DHRS7 GLRX ZAP70 CAMK2N1 ASB1 AP3B1 MAGEA4 MFAP1 OR56B4 DPF3 LGALS9
ZNF706 PGC AP2A2 GPR137B AQP11 LSM11 ITSN1 HLCS PYHIN1 NAPEPLD CD200 MPP3 APBB1 SDCBP HGSNAT DEFB110 PCDH20 CAPSL ANXA11 EGF SH3GL2 RAP1GAP2 KLK1 MAPK1 RBPMS2
PEMT ATP8A1 AP2M1 GOT1L1 DARS1 SERPINA7 LRTM2 SGSM1 VCP RAD51D PSD3 PTGR1 WNT10A ARHGEF17 KLHL25 CSNK2B ARL6IP5 CTAGE6 PRL CCND2 SLC26A4 RERG EPHA5 ENOX2 TMEM141
ATP6V0E2 CLDN22 TMEM114 EPDR1 FHL5 CAMK2N2 CFAP144 CLMP NMB IGDCC3 SNX7 PIGW CTAGE8 PTGER4 EFEMP1 ELAVL2 TRPS1 MADD TEAD1 UBC BPIFA1 ITGA2B TTN GRIK4 ATP6V0A4
YWHAG KALRN FMO1 TRAPPC12 ADAM19 CISH CLSTN2 TUBA4A NUDT5 PALD1 SIRPA MACROD1 OLFM1 MORC4 APLP2 SLC26A11 TANC1 THNSL2 SLC7A6 HEBP2 SH3D19 CTPS2 CDHR1 HCAR3 RIMKLB
BMP7 OR8K3 OSTF1 YWHAB ZNF235 MCM10 TIPE1 FASTKD1 KLC1 GLDN

Gene list: CA3 Overexpressed Genes Compared To CA1 Newrzella PMID17937787
Study: PMID:17937787
